N-acetylmuramic acid-3262
Homo sapiens, Harmonizome dataset CMAP Signatures of Differentially Expressed Genes for Small Molecules

Set type: small molecule perturbation
Association: gene-small molecule associations by differential expression of gene following small molecule perturbation
Measurement: gene expression by microarray

Increased expression (99):
PER1, MMP15, RNF208, PARP3, CAPN15, PAIP2B, PORCN, KLHL25, ZYX, STOML1, HNRNPUL1, PDHA1, COL18A1, HSPG2, RASAL2, AMBRA1, SLC24A3, ARNT, H1-10, KCTD17, HMGA1, HSF1, CTDNEP1, MMP25, AGPAT1,
WBP2, DLK2, MYO9B, PAK4, HK2, IKZF1, CALML4, KIR2DL1, NAA60, FXR2, NUMA1, HCFC1, MARS1, CACNA1H, PRRC2A, TFAP4, POU2F2, CCNF, OBI1, FKBP8, SIDT2, JRK, PIGO, CEP104, WHRN,
MTA1, DGCR2, VARS1, CORO7, MED25, DHX30, CIC, JARID2, XRCC3, NOTCH3, JHY, C2CD2L, PNPLA6, SPRY1, NRSN2, CTDP1, ZFP36L2, SPHK2, CACFD1, RNF39, GSK3A, GLB1L2, PTPN21, MYOF, FSCN1,
CD52, ARHGAP4, KLHL22, PALM, ZNF862, TP53I11, RAD54L2, MAPK7, PRKACA, FLT4, SUPT6H, SDC1, HCAR3, MED16, KAT6A, SFI1, POFUT1, KCTD2, MAST3, PCDHB3, BORCS6, PLCB3, LSR, RTN2

Decreased expression (99):
ABHD17B, ABHD18, ACTL8, ADAM15, ADM, ALPK1, B3GNT3, BAX, BBC3, BMAL2, CAMKMT, CLSPN, CSF1R, CWF19L1, DCAF16, DDX51, DNAJC24, DNAJC28, EIF2S3, EMID1, ENTREP1, ERCC4, EVA1B, EXD3, FBXW12,
FER, FOXN2, GALNT12, GATC, GBP2, GINS4, GNA13, GTF2H3, GTF2I, GUSBP3, H2AC14, H2AC18, H2BC17, H4C6, HLA-J, HMOX1, HNRNPUL2, HP1BP3, IFNAR1, INCENP, IPO8, IRAK4, KCTD20, KPNA5, LHX1,
LINC00339, LSM14B, MBNL3, MBTD1, MED18, METTL16, MTERF4, NEAT1, NPTX1, ODAD2, ONECUT2, OVOL1, PGBD5, PLEKHF1, PRAMEF11, QSER1, RAB36, RAB3A, RALGPS2, RPS17P5, S100A2, SCAI, SCD5, SERPINA5, SIGLEC15,
SLC3A1, SLC67A1-AS, SMARCD3, SPACA9, SPRY2, SPRYD7, SUZ12P1, SYTL2, TAF9B, TEAD1, TESC, TMEM209, TUBA3C, UNC93B1, WDR76, WFDC2, XPNPEP3, XRCC2, ZNF253, ZNF276, ZNF480, ZNF611, ZNF652, ZNF770
